Silenced gene: TAF1A
Organism: Homo sapiens
Source: CM4AI KOLF21J CRISPRi Gene Perturbation Atlas, Harmonizome

Up-regulated genes (642):
ABHD14B ABITRAM ACAD8 ACBD4 ACOT12 ACP5 ACRBP ACSL6 ACTL6B ACTR5 ADAMTS4 ADAMTS8 ADARB1 ADGRA2 ADGRE5 ADRB1 AFAP1L1 AKNAD1 AKR1A1 AKTIP ALG14 ALOX12B AMIGO2 AMN1 AMPD2
AMY2B ANKEF1 ANO5 ANO8 ANXA9 AP1G1 APC2 APMAP APOLD1 APRT AQP5 ARHGAP27 ARHGAP29 ARHGAP31 ARL4D ARMC2 ARMCX2 ARPIN ARRDC1 ARRDC4 ASB1 ASIC1 ASPHD2 ASPNAT ATF5
ATF7IP ATP7A ATRIP BACH1 BAG3 BAIAP2L2 BANK1 BCL3 BDH2 BGN BHLHA15 BIVM BMAL1 BMPER BRDT BTBD6 BTK BTN2A2 BTN3A1 C14orf93 C17orf113 C17orf58 C1orf216 C1orf74 C21orf91
C2CD2L C4orf36 CA4 CACNG1 CACTIN CALCRL CAMTA2 CAPN5 CASS4 CBS CCDC15 CCDC158 CCDC178 CCDC22 CCDC24 CCDC40 CCR3 CD1D CD86 CDC42BPB CDH10 CDH7 CDK12 CDK15 CDKL4
CDR2L CEBPE CEP19 CFAP20 CHPF2 CLASP2 CLSTN3 CMTM7 CNBD1 CNKSR1 CNPY3 COA3 COL12A1 COL6A5 CP CPEB1 CPEB2 CPLX1 CPN1 CPNE2 CPXM1 CRAT CREBRF CSGALNACT2 CSPG5
CTCFL CTDSP1 CTDSPL2 CTPS1 CTSF CWC22 CYB5D2 CYP27B1 CYP2A13 DAAM2 DAB2 DAO DCAF15 DCBLD1 DCC DCHS2 DDX51 DDX59 DDX60L DLGAP3 DMWD DNAH17 DNER DOCK2 DOCK8
DOLK DPH2 DPYSL3 DPYSL4 DSCAM DSCAML1 DUSP19 DYNLT3 DYRK1B DYRK2 E4F1 EBAG9 EEF1D EFHB EFNB1 EI24 EID2B EIF2B4 EIF3K EIF4B ELAVL2 ELF3 EMILIN1 EPHA10 EPHA6
EPHA8 EPS8L2 ERG ERICH2 ERICH5 ESRRG ETFBKMT FAM110A FAM184B FAM186B FAM241A FAN1 FAR2 FAT3 FBXL19 FBXO10 FBXO4 FBXO48 FBXO7 FCER1G FES FGD3 FGD5 FHDC1 FHOD3
FICD FITM2 FLT3 FRG2C FRK FRMPD1 GALNT2 GALNT4 GAS2 GBX1 GCK GDPD2 GDPD5 GEMIN8 GFM2 GIPC2 GJC3 GLIPR1 GNB3 GNG11 GNL3L GNPDA2 GPAA1 GPR137 GPR158
GPR87 GPRASP1 GPSM3 GPX1 GSAP GTF2H2C GUCY2D GXYLT2 H3C12 H4C11 HACL2 HAP1 HAPLN4 HAUS7 HCLS1 HEY2 HPSE2 HSPA12A ICA1 IDNK IFFO1 IFIT1 IFT56 IFT70B IFT74
IGFBPL1 IL1RAPL1 IL1RAPL2 IL27RA ILF3 IMPDH1 INA INKA1 INMT INPP5E INSYN2B IQCC IQSEC3 IRX3 ITGA3 ITGB3BP ITGB8 ITPKB ITSN1 KASH5 KBTBD4 KBTBD8 KCNK10 KCP KCTD2
KCTD3 KICS2 KIF20A KIF26B KIRREL2 KISS1R KLC3 KLF10 KLF3 KLHDC10 KLHL24 KMT5C KRI1 KRT7 LAMA4 LDHA LENG9 LEO1 LHX4 LMNTD1 LOC124902436 LOC728743 LOXL4 LPAR2 LPIN1
LRATD1 LRCH4 LRP1B LRRC17 LRRC19 LRRC73 LRRC9 LRTM3 LTAP1 LYG1 MACROD2 MAFG MAGOH MAMSTR MANSC1 MAOA MAP3K21 MATK MBD5 MCCC2 MMP25 MMP9 MOB3A MROH8 MROH9
MSH4 MTCL3 MTPN MTRF1L MTTP MYH2 MYO5B MYO7A NACAD NADK2 NAGS NASP NCAPG2 NCMAP NDRG1 NDUFB8 NEFL NEK5 NELL2 NFKBIE NIBAN3 NIPSNAP1 NKAIN4 NKTR NLRC4
NLRP7 NMNAT3 NPFFR1 NPIPA1 NPIPA9 NPIPB15 NPY NRDC NRM NUCLEOLIN NUDT13 NUDT6 NUDT8 NUMA1 NUP133 NUTM2E NXPH1 OGDHL OLIG2 OPRM1 ORMDL3 OSMR OTX1 OVOL3 P2RX5
PADI2 PAH PANX2 PAOX PAQR7 PARG PARP11 PARP16 PCDHA6 PCDHB12 PCDHGA5 PDGFC PENK PER1 PGGHG PHYH PICK1 PKD1L2 PKP3 PLA2G4C PLA2G6 PLAC8L1 PLCD1 PLEKHD1 PLEKHG7
PLXND1 PNLIPRP2 PNMA8B POLM POMGNT1 POU2F3 PPAN PPBP PPFIA2 PPIE PPIL6 PPP1R1B PPP1R3E PPP1R42 PPP2R2C PPP4R1 PPP5C PRAF2 PRKCG PRKG1 PROS1 PRPH2 PRRG2 PRSS23 PRSS51
PRXL2C PSMD12 PSTK PTGR3 PTPRF QRICH2 RAB3GAP2 RADX RALGAPA1 RAP1A RASEF RASL10B RASSF7 RBM18 RBM19 RBM44 RBPJL RBPMS2 RCC2 RDH12 REC8 RELB RELL2 RELT REXO5
RFX8 RGS11 RGS16 RHOJ RILPL2 RING1 RNASE4 RNASEL RNF123 RNF128 RNF185 RNF212B RNF24 RNF31 ROBO3 RPS6KA4 RPUSD1 RRAD RRH RSPH3 RTL10 SACS SAPCD1 SAR1B SAXO2
SCARF1 SCD SCN4A SCRIB SDS SEC14L2 SEMA3D SEMA3G SERF1B SERHL2 SERPINE3 SERPINF1 SGTB SH2D2A SH3GL1 SHFL SHISA8 SIM1 SIX5 SLC16A7 SLC19A2 SLC22A2 SLC22A3 SLC22A5 SLC25A14
SLC30A1 SLC30A2 SLC34A2 SLC35C1 SLC36A1 SLC38A7 SLC47A1 SLC47A2 SLC4A5 SLC67A2 SLC9A9 SLC9B2 SLCO1C1 SLCO4A1 SMIM17 SMIM24 SMN2 SMOC2 SMTNL2 SMYD5 SOCS3 SPATA45 SPATC1 SPDYE10 SPDYE3
SPIN2B SPIRE1 SS18L2 ST6GALNAC4 STAG3 STAMBPL1 STARD8 STK31 STXBP1 SULT2B1 SWT1 SYBU SYCE2 SYN1 SYT4 SYT7 SYTL2 TAF1A TBC1D32 TBX6 TCL1A TECRL TECTA TEDC1 THAP8
THBS3 THEM6 TLL1 TM9SF4 TMC5 TMEM127 TMEM135 TMEM139 TMEM144 TMEM14A TMEM151B TMEM201 TMEM255B TMEM266 TMEM50B TMEM82 TMEM8B TMIE TMOD1 TNFRSF25 TNFSF12 TNNT1 TOM1L2 TOMM34 TP53BP2
TRAPPC6B TRHR TRIM17 TRMO TRMT5 TRPC4AP TRPM4 TRPM6 TSC22D3 TSLIG3C TTC23L TTLL11 TUBB TWIST2 TXLNB TYSND1 UBE2D4 UPK2 UPK3B UROS USP21 USP38 UTP18 VANGL1 VIPAS39
VMA12 VMAC VPS26C VWC2 WASL WDR49 WFIKKN1 WHRN YOD1 ZBBX ZBTB12 ZBTB21 ZBTB49 ZBTB8A ZC3H10 ZEB2 ZFP1 ZFP37 ZFP69B ZFPL1 ZNF177 ZNF184 ZNF225 ZNF25 ZNF430
ZNF488 ZNF502 ZNF511 ZNF57 ZNF570 ZNF669 ZNF764 ZNF77 ZNF776 ZNF783 ZNF800 ZNF81 ZNF830 ZNF853 ZNF879 ZSCAN26 ZSWIM1
